Gene set: CXADR
Species: Homo sapiens
Database: Enrichr library LINCS L1000 CRISPR KO Consensus Sigs
Set type: genes differentially expressed after knockdown, knockout, mutation or overexpression of the named gene
Resource: https://maayanlab.cloud/sigcom-lincs/#/Download

Up-regulated or higher (247):
NELL2 AKAP12 PDZD2 RSL1D1 CDH6 GAPVD1 ATP9A KLK2 ERBB3 MAL SLC1A1 RARRES1 LPAR6 FUT1 EFNA5 SAMHD1 DIP2C TMEM230 CCNG1 TMEFF1 MAGEA12 TIMP4 LCN2 GPRC5A BMP6
CPM BDNF RNASET2 PLEKHO1 FBXO11 GALC ABCG2 OXA1L GDE1 CHAC1 MYH10 LDB3 LAMP3 NRIP3 PAPPA SELE ANXA1 NEBL ERP29 ULK2 MUC4 SLC17A6 NEDD9 KDM5D HOXB7
RND1 GNG11 KCNJ15 EIF1AY BPGM FOXE1 HACD1 TAF10 MYRF TGM2 HSPB8 SLC38A2 GSPT1 ATF4 TMEM243 ADIPOQ FLRT3 MVP NPR1 CDKN1A HSPB1 IL6ST MMP10 C3 NME4
PGD RBP4 CHL1 PSAT1 CXCL2 ADAMTS1 SCEL WWC1 CAV2 CARMIL1 ATP6V1D GALNT14 DHTKD1 ASTN2 LGALS3BP ADGRL2 DNTT ALDH3B1 ZFAND5 TRIM16 GPX3 SCNN1A COX4I1 PKD2 UBE2NL
CD55 GYPC OAS1 SLC39A8 ATF3 GNAQ MALL TNFAIP3 NRXN3 AKT3 LZTS3 NOX4 IFIT1 LXN EPB41L3 STMN2 SLC31A1 ITGB3 FRMD4B MED6 PLAC8 TCIM ADAM10 TFRC PRKD1
CHIT1 POPDC3 NUDT9 CYP1B1 MAGEA6 MAGEA3 DHRS3 NEFH UPK1B NT5C2 CAP2 ADA CTTN RGS1 NAV3 TMEM100 KRT81 ZFP36 ITPA ATP6V0C KL L1CAM VNN1 LPL C7
CNN1 RETREG1 PDZK1IP1 ASRGL1 MLF1 HEBP2 LAMB1 SELL B4GALT5 EIF5 ALDH1A3 CCL20 TFPI2 AKR1C2 TKT CHGB PCGF2 ARHGAP6 HIGD2A JPT2 FZD6 MPDZ ZNF706 STK10 SNAP25
NPTX2 ANXA3 GATA6 DAPK1 DUSP1 STXBP6 MRPL23 TSPYL5 FAM13A RGS10 SRC FXYD5 MET MYO5A IFI27 DDX3Y GSTP1 ELF3 MGLL ALDH1A1 IRS2 LAMC1 MSMB CASP10 PTPRM
SCGB1A1 WASHC4 ACADL LTA4H CLDN1 CYP1A1 TNFSF10 NFKBIA AP1S2 EIF2S2 FAR2 ME1 ASS1 FMO2 MYOF CXCL1 HIP1 PIR TP53I3 CX3CL1 ATP6AP1 CRYAB SOX10 EMX2 VLDLR
SASH1 KCNJ16 RPS4Y1 PRAME PLLP BCAT1 FHL1 TRHDE CDH19 ASCL1 PLIN3 COG7 DLST IQCK METTL9 CTSZ PPP1R15A CNPY3 TNNC1 HAVCR1 FABP5 CYP24A1

Down-regulated or lower (249):
ABCA2, ABHD6, ACKR3, ACSL4, ACSL5, ACTN4, ADAM8, ADD3, ADM, ADO, AKR7A2, AKR7A3, ALB, ANGPTL2, ANXA5, APLP2, APOA1, APOB, APOBEC3G, APOH, ARB2A, AREG, ASPN, ATP5ME, BGN,
BMP4, C1R, CA2, CASP2, CCL4, CCN3, CCND2, CD209, CDC20, CDH11, CHI3L1, CHN1, CLC, CLCA1, CLU, CNN3, CNOT4, COL14A1, COL6A2, COMP, CP, CPA3, CPQ, CRABP1, CRABP2,
CRIP2, CRLF1, CST1, CST4, CST7, CXCL14, DAAM2, DACH1, DACT1, DENND1B, DHRS11, DKK4, DNAJA3, DNASE1L3, DSP, DUSP5, EFHD1, ELN, EMP3, ENO2, ENPP1, EPHX1, EPHX2, F13A1, FABP1,
FAM3C, FCGBP, FCGR3B, FGFR3, FGL2, FMOD, FSCN1, FST, GALNT1, GALNT10, GALNT3, GATM, GFAP, GGH, GJA1, GK, GLUL, GOLIM4, GOLPH3L, GRAMD4, GREM1, GSDMB, GSTA1, HBB, HEPH,
HK2, HLA-DQA1, HMGB3, HNRNPL, HSD17B2, ID1, IFI30, IGFBP4, IGFBP5, IL17RB, IL1RN, INHBB, ITGB4, ITIH1, JCHAIN, KHK, KLF13, KRAS, KRT17, KRT19, KRT23, KRT5, KRT6B, LMNA, LPAR1,
LTBP1, LTF, MAF, MAN2A1, MARCKSL1, METRN, MKNK1, MMP9, MOSPD1, MPHOSPH6, MT1E, MT1G, MT1H, MT1X, MXI1, MYBL1, NAMPT, NBPF10, NCAM1, NDRG2, NFATC3, NOTCH2, NPY1R, NRGN, NTRK2,
NUSAP1, OBSL1, OLFM4, P4HA1, PAPSS1, PCSK6, PDE4A, PDGFRA, PDGFRB, PDLIM4, PDP1, PDPK1, PEG3, PFN2, PGAM1, PHACTR2, PHLDA1, PIK3R1, PKM, PLAU, PLEK, PLIN2, PLTP, PLXND1, PMP22,
PPA2, PRKDC, PRODH, PTCH1, PTGS2, PTMS, PURA, RAB28, RAP2A, RCAN2, RHOC, RIMS3, RNASE1, RNF43, RPS6KA5, RRS1, S100A14, S100A2, SDC4, SELENOP, SERPINA1, SERPINB5, SERPINE2, SERPINI1, SH3BGRL,
SIKE1, SIRT3, SLC16A1, SLC20A1, SLC26A3, SLC2A1, SLC30A1, SLC36A1, SLC39A14, SLC46A3, SLCO2B1, SNAI2, SNRNP40, SOWAHC, SOX9, SPINK1, SPRED2, SPRY2, STEAP3, STK26, SUPV3L1, TCF4, TCN1, TF, TFF3,
TGFBI, THY1, TIMM17B, TMEM158, TMEM45A, TMEM70, TNC, TNKS, TNS3, TPD52, TPSAB1, TPSB2, TPST2, TRAPPC10, TRIB2, TSPAN5, TTC38, TTR, TXLNA, UAP1, VOPP1, VTCN1, ZEB1, ZG16
